Gene set: GLIPR2
Species: Homo sapiens
Database: Harmonizome dataset CM4AI KOLF21J CRISPRi Gene Perturbation Atlas
Description: GLI pathogenesis-related 2.  (NCBI Entrez Gene Database, 152007)
Set type: gene perturbation
Association: gene-gene perturbation associations by differential expression of gene A following perturbation of gene B
Measurement: gene expression by RNA-seq

Increased expression (271):
SCG2, SEPTIN14, LYNX1, MAEL, MUC16, ZEB2, SPRR2F, S100B, KLHL33, TMPRSS7, SNX31, ANGPTL3, SDSL, OIT3, SSC5D, STING1, TPH1, ITGA11, STRC, CMTM2, SPATA31H1, ACOT1, DPPA3, THPO, HCST,
XPNPEP2, SLC5A8, GPR132, ABCC9, FPR1, USH1G, DNAJC5B, GUCA1C, RASL10A, MS4A6E, RS1, INHBC, SRPX2, ZNF436, IZUMO1, SIX2, FAM167A, PROKR1, WDR87, SLC26A1, TRIM72, RFPL2, CA9, LRRC10B, PARP10,
F2, IDUA, HBZ, UCN3, OLIG1, UCP3, MS4A4A, PI16, AKR1C2, OR10A5, MUC6, GLUD2, ZNF662, CLEC19A, GJA10, HMX2, TMEM95, SPMIP10, YIPF7, AVPR1A, GPX5, RAX2, CLDN14, SPATA31C2, FMO2,
APOBEC3H, LMNTD2, TMPRSS6, ACSL5, CES4A, H1-6, SPMIP2, LOC114841035, H2BC12L, H3C14, POU2AF2, IQCN, VXN, GK3, GUCY1A1, TMEM275, ODAD1, TSPAN8, UGT2B4, LOC124909439, PRR18, IAPP, IL6, DMBX1, CALCA,
ACTA1, SCN10A, CCR6, NXPE1, PTPRH, CDSN, OVOL1, VSIG1, GATA1, GATA4, C4orf50, SDR16C5, LRRN4CL, MOV10L1, PNPLA1, SAA1, TSPO2, GSC, GGT5, OR56A4, SPINK9, NUTM2D, PIK3C2G, NPHS2, PAGE4,
OR14A16, HUS1B, OR11G2, APOL4, ENTPD3, TRPM5, PRAP1, PIK3R6, ANKRD2, CD244, MFNG, TMEM132E, C5AR2, TBC1D21, OPRK1, EXTL1, CCL27, GFI1B, EBF2, RPA4, HP, OR56A3, S100A14, C11orf91, ADORA3,
GBA3, TMEM150B, RETNLB, VNN2, MAPK11, C2CD4D, NMUR1, A1CF, RHOJ, CCDC87, GPT, SMCO1, TEX12, HTR1B, DLX3, LHX5, KRTAP5-7, OR6J1, CYTH4, PNLDC1, DRC1, IL18R1, CFP, ITGAM, FXYD3,
EGR3, DNAH8, PCDH12, KCNK15, ZPBP, WNT7B, OR10G3, ST18, CYP26B1, CHRDL2, MS4A12, SGMS2, ZNF648, LPA, ANKS4B, PLEKHD1, MVB12B, SEMA4G, PRKAR1B, PIGU, PPP1R35, ZNF620, SERTAD4, PHF6, SLC35F1,
C17orf67, FBP2, VILL, C1QTNF2, LENG8, MTF2, ACVR2A, ARL6, CHLSN, B3GALNT2, SEZ6L2, CARMIL1, STAU1, L3MBTL2, DSCC1, EGLN3, BOLA2, RPS27A, ANKRD31, SYT11, LY6L, CCDC181, RPL39, NIPAL1, BRF1,
AP2S1, CDHR2, LSMEM1, MMP23B, GTF2F2, RIC8A, CEP76, KLHL17, GMCL1, MARK3, MCFD2, ST6GALNAC6, SAT1, SNX29, PROM1, WDR1, G6PD, SEC61B, H2AC12, KCNQ4, C17orf58, YIPF5, MGST1, CREBL2, JUND,
TMEM26, GABARAPL2, SPATA7, RBBP9, C16orf46, STARD9, VPS53, GADD45GIP1, OBI1, URGCP, IFIT5, C21orf91, AIP, ADCY3, ACVR1, IRF3, ZFP36L2, C12orf43, SPINT2, ADNP, PCYT1B

Decreased expression (116):
- CYP11A1 (cytochrome P450 family 11 subfamily A member 1)
- PCDHB16 (protocadherin beta 16)
- H4C4 (H4 clustered histone 4)
- CCDC175 (coiled-coil domain containing 175)
- MOG (myelin oligodendrocyte glycoprotein)
- ST6GALNAC4 (ST6 N-acetylgalactosaminide alpha-2,6-sialyltransferase 4)
- PLAC8 (placenta associated 8)
- ZSWIM8 (zinc finger SWIM-type containing 8)
- TFEB (transcription factor EB)
- ARHGAP9 (Rho GTPase activating protein 9)
- GABRB1 (gamma-aminobutyric acid type A receptor subunit beta1)
- RGS11 (regulator of G protein signaling 11)
- TNFRSF19 (TNF receptor superfamily member 19)
- ADAMTSL2 (ADAMTS like 2)
- SLC22A16 (solute carrier family 22 member 16)
- LRRC66 (leucine rich repeat containing 66)
- SCN2A (sodium voltage-gated channel alpha subunit 2)
- CACNA1F (calcium voltage-gated channel subunit alpha1 F)
- HRH1 (histamine receptor H1)
- PABPC4L (poly(A) binding protein cytoplasmic 4 like)
- CNGB3 (cyclic nucleotide gated channel subunit beta 3)
- C1QTNF12 (C1q and TNF related 12)
- C11orf42 (chromosome 11 open reading frame 42)
- SLC38A8 (solute carrier family 38 member 8)
- FCRLB (Fc receptor like B)
- PABPC1L2A (poly(A) binding protein cytoplasmic 1 like 2A)
- DDTL (D-dopachrome tautomerase like)
- SVOP (SV2 related protein)
- TBX6 (T-box transcription factor 6)
- TRPC7 (transient receptor potential cation channel subfamily C member 7)
- CD248 (CD248 molecule)
- AKNAD1 (AKNA domain containing 1)
- TMEM229B (transmembrane protein 229B)
- PCBP1 (poly(rC) binding protein 1)
- CTNNA1 (catenin alpha 1)
- GDF15 (growth differentiation factor 15)
- ENTPD6 (ectonucleoside triphosphate diphosphohydrolase 6)
- IPCEF1 (interaction protein for cytohesin exchange factors 1)
- PLAAT5 (phospholipase A and acyltransferase 5)
- METTL24 (methyltransferase like 24)
- SELENOF (selenoprotein F)
- TSPAN33 (tetraspanin 33)
- PLA2G4A (phospholipase A2 group IVA)
- LRRC75B (leucine rich repeat containing 75B)
- CNOT6 (CCR4-NOT transcription complex subunit 6)
- POLQ (DNA polymerase theta)
- C1orf56 (chromosome 1 open reading frame 56)
- FEM1B (fem-1 homolog B)
- TDP1 (tyrosyl-DNA phosphodiesterase 1)
- DFFB (DNA fragmentation factor subunit beta)
- ENPP4 (ectonucleotide pyrophosphatase/phosphodiesterase 4)
- CXCL3 (C-X-C motif chemokine ligand 3)
- GFUS (GDP-L-fucose synthase)
- IL1RAPL2 (interleukin 1 receptor accessory protein like 2)
- TBXAS1 (thromboxane A synthase 1)
- KLHL26 (kelch like family member 26)
- SLC6A6 (solute carrier family 6 member 6)
- MTHFS (methenyltetrahydrofolate synthetase)
- MADD (MAP kinase activating death domain)
- NARF (nuclear prelamin A recognition factor)
- SIT1 (signaling threshold regulating transmembrane adaptor 1)
- SETD4 (SET domain containing 4)
- ADSS1 (adenylosuccinate synthase 1)
- BLVRA (biliverdin reductase A)
- ARHGAP44 (Rho GTPase activating protein 44)
- NBPF1 (NBPF member 1)
- AVPI1 (arginine vasopressin induced 1)
- DNA2 (DNA replication helicase/nuclease 2)
- CARMIL3 (capping protein regulator and myosin 1 linker 3)
- ZNF280C (zinc finger protein 280C)
- USP35 (ubiquitin specific peptidase 35)
- MUC4 (mucin 4, cell surface associated)
- DDX60L (DExD/H-box 60 like)
- ZNF343 (zinc finger protein 343)
- ZNF233 (zinc finger protein 233)
- ABTB3 (ankyrin repeat and BTB domain containing 3)
- IDH1 (isocitrate dehydrogenase (NADP(+)) 1)
- TLR3 (toll like receptor 3)
- CAPN6 (calpain 6)
- TMEM200A (transmembrane protein 200A)
- C5orf15 (chromosome 5 open reading frame 15)
- PPP2R1A (protein phosphatase 2 scaffold subunit Aalpha)
- ZNF217 (zinc finger protein 217)
- GPX2 (glutathione peroxidase 2)
- DHFR (dihydrofolate reductase)
- SPTLC1 (serine palmitoyltransferase long chain base subunit 1)
- CILP2 (cartilage intermediate layer protein 2)
- USP50 (ubiquitin specific peptidase 50)
- GABRB2 (gamma-aminobutyric acid type A receptor subunit beta2)
- OXTR (oxytocin receptor)
- THSD7A (thrombospondin type 1 domain containing 7A)
- ZNF407 (zinc finger protein 407)
- HNRNPA0 (heterogeneous nuclear ribonucleoprotein A0)
- KCNK6 (potassium two pore domain channel subfamily K member 6)
- CEP350 (centrosomal protein 350)
- LINGO3 (leucine rich repeat and Ig domain containing 3)
- ACE (angiotensin I converting enzyme)
- XPC (XPC complex subunit, DNA damage recognition and repair factor)
- STAT4 (signal transducer and activator of transcription 4)
- VWCE (von Willebrand factor C and EGF domains)
- ACSBG1 (acyl-CoA synthetase bubblegum family member 1)
- NIPA1 (NIPA magnesium transporter 1)
- MT1H (metallothionein 1H)
- ZNF772 (zinc finger protein 772)
- DNAJC24 (DnaJ heat shock protein family (Hsp40) member C24)
- RMDN1 (regulator of microtubule dynamics 1)
- LRCH1 (leucine rich repeats and calponin homology domain containing 1)
- CSF2RA (colony stimulating factor 2 receptor subunit alpha)
- CENPO (centromere protein O)
- C1QTNF4 (C1q and TNF related 4)
- TMEM209 (transmembrane protein 209)
- PTBP1 (polypyrimidine tract binding protein 1)
- GPA33 (glycoprotein A33)
- CATSPERG (catsper channel auxiliary subunit gamma)
- PHOSPHO2 (phosphatase, orphan 2)
- NDUFV1 (NADH:ubiquinone oxidoreductase core subunit V1)
